Organism: Homo sapiens
Source: Enrichr library LINCS L1000 Chem Pert
Set type: genes differentially expressed after treatment with a drug or compound
Resource: https://clue.io/

Up-regulated or higher (34):
ARSD, ASMTL, ATN1, ATP6V0A1, BRD3OS, CD8B, CDC42, DENR, EPS8, HDGFL3, INO80B, ITGBL1, KAT7, KAZN, KCNQ2, KHDRBS3, MACF1, MARS1, MBNL1, NPRL3, NRIP3, OSBPL7, PGAM1, PLA2G2E, PRY,
RASL10A, RBKS, SERPINA6, SNTB2, SOS2, WASHC3, YRDC, ZNF10, ZNF365

Down-regulated or lower (20):
ADSS2, AKR1C1, ASF1A, ASPH, CASP1, CASP2, CIB2, CMAS, COL8A1, DHRS2, DPT, DSG2, FAM120A, FXYD5, HOXA10, IGFBP2, NR3C1, PTPRJ, SIRT5, SLC5A6

Gene set: CPC019 A375 6H-BRD-K82594686-10.0
